Organism: Mus musculus
Source: Enrichr library RNAseq Automatic GEO Signatures Mouse
Set type: genes differentially expressed between conditions of a GEO RNA-seq study

Up-regulated or higher (250):
2410002F23Rik, 2610005L07Rik, AA986860, Abi1, AC152063.15, Accs, Acot2, Aff1, Akna, Ankrd1, Ankrd11, Ankzf1, Ap5z1, Apobec1, Apobr, Arhgap17, Arhgap5, Arhgef2, Arid5a, Armc7, Atf4, Atp6-ps, Atxn2l, Azin1, Baiap2l1,
BC003331, BC034090, BC048403, Bcl7b, Begain, Bicdl1, Btg2, Ca11, Cadm4, Cblb, Cbx4, Ccdc191, Ccdc57, Ccl5, Ccn1, Ccnk, Ccno, Cdk10, Cdk17, Cdnf, Cdr2l, Cep41, Chac1, Chd2, Chd5,
Ciart, Cirbp, Cited2, Ciz1, Cnbd2, Cnksr3, Cpeb3, Creb3l1, Crtc3, Cry2, Cxcl10, Cyp46a1, Dand5, Dbp, Dclk2, Ddit3, Ddit4, Dhrs3, Dlgap4, Echdc3, Endov, Ercc6, Ern1, Fam110c, Fam20a,
Fbrs, Fbxl12, Fbxl20, Fbxl7, Fbxo42, Fetub, Fmnl1, Foxj3, Foxp1, Fxyd5, G430095P16Rik, Gadd45a, Garem1, Gcc1, Gdnf, Glis1, Gm10108, Gm11223, Gm13456, Gm2541, GM26602, Gm28438, Gm42791, Gm43064, Gm5537,
Gm6047, Gng8, Golga4, Gpank1, Gpatch4, Gps2, H1f0, Hcfc1r1, Ppox, Hs1bp3, Icosl, Id2, Ifnlr1, Igfbp6, Ints6, Irf2, Kat6b, Kcnh2, Kcnk10, Kctd15, Klf11, Klf2, Klf4, Klf9, Kmt5b,
Kri1, Lrif1, Lzts1, Magi2, Mbd6, Meis2, Mfap1a, Mfap1b, Mia2, Mideas, Mrm1, mt-Co3, mt-Cytb, mt-Nd2, mt-Nd4l, Mtss2, Nfe2l1, Nfil3, Myc, Nop14, Nr4a2, Nsrp1, Nudt6, Nupr1, Oasl2,
Optn, Osbp2, Osr1, Pabir1, Pawr, Plekha4, Plekhn1, Pold4, Polr3gl, Ppp1r15a, Prdm9, Prob1, Prpf38b, Prpf40b, Prr14, Prune2, Rab11fip1, Rab36, Rad52, Rarg, Rbsn, Rela, Rfng, Rgs3, Ribc1,
Ring1, Rusc2, Samd4, Sash1, Scaf4, Scly, Scpep1, Sec16b, Secisbp2, Sema4d, Sesn2, Sgtb, Sh3bp5, Slc7a1, Smad1, Smg6, Smg9, Smurf1, Sorbs1, Sorcs2, Sp140, Stc2, Stk40, Stra6, Sugp1,
Sycp1, Syde1, Syne1, Tent2, Tfap2a, Tgfb1i1, Thpo, Tm2d1, Tmem86a, Tnfaip2, Tnnc1, Traf3ip2, Trib3, Trim26, Tsc22d3, Tspyl4, Ttc17, Txnip, Usp17la, Usp36, Usp6nl, Usp8, Vamp1, Vegfa, Veph1,
Vopp1, Vps37c, Wasf1, Wdr93, Wiz, Yju2b, Zbtb18, Zbtb21, Zbtb24, Zc2hc1a, Zc3h3, Zeb2, Zfp362, Zfp365, Zfp36l1, Zfp384, Zfp408, Zfp414, Zfp433, Zfp608, Zfp691, Zfp703, Zfp930, Zfp979, Zscan25

Down-regulated or lower (250):
Rpl30-ps9, Slc25a5, Fmod, Gm15484, Orc1, Selp, Gm20657, Cbr3, Arhgap19, Prps2, Gm43752, Arpc5, Wsb2, Tlcd3a, Cnep1r1, Taf5, Ckap2, Mtpn, Psmd2, Crlf3, Itgb1, Tmem37, Chmp7, Lpar6, Aspm,
Crk, Arl6ip1, Actl6a, Gm10222, Lpcat3, Rpl9-ps7, Dynlt1a, Srsf7, Rnf145, Fhl1, Zbed6, Tsn, Ndufa9, Gm20431, Zwint, FUT10, Nxpe3, Bmp7, Fancb, Tmem64, Pnp, Rpl9-ps4, Atp2c1, Samd15, Pgp,
Abca1, Cnih4, Gm11472, Arpc1a, Slc25a3, Myl6, Pfn2, Gm13597, Gm5976, Eif5al3-ps, Mfap5, Slc39a10, Usp28, Sdha, Gm14150, Gm21680, Anapc2, Gapdhrt, Gm5499, Tmem183a, RP24-345M16.4, Gm8825, Cd9, Gm11978, Esrp2,
Zbed4, Mrpl18, Tdrd7, Pank4, Sfrp2, Tuba1b, Tubb4b, Tm4sf1, Cdh18, Gulp1, Cep43, Aspn, Grtp1, Gm12182, Fbxo45, Ppp2r1b, Proz, Sulf1, Fbln5, Gm13527, Gm7833, Dynlt1f, Aldh1a1, Gm5863, Tll1,
Gm8783, Dynlt1b, Nicn1, Slc5a6, Parpbp, Gm9381, Cse1l, Calm1, Adgra3, Thoc3, Slc19a2, Clca3a1, Dapk1, Gm6741, Tuba4a, Zfp764, Dnajb1, Ccnb2, Hyal2, Rtca, Dolk, Slc7a6, Pgam1, Cand1, Slc35a1,
Anxa5, Slc72a1, Gm10293, Actg2, Tmem106b, Dnajb4, Gm8774, Fkbp9, Grin1, Gm10241, Rnf151, Acsl5, Gapdh-ps14, Cox6b1, Phb1, Glrx3, Pnp2, Gm15801, Pde7a, Alcam, Atp1b3, Gm16470, Rap1b, Tspan4, Psma5,
Ppih, Etaa1, Ldha, Hsp90aa1, Gm6210, Cd320, Stard7, Tmem171, Gm13669, Gm6430, Gm11868, Gm17906, Gm14130, Ccnb1, Actr2, Ddah1, Rpl23a-ps3, Prps1l3, Tubb5, Prdx1, Ipo11, Kbtbd4, Pigc, Shcbp1, Igf2,
Tubb4b-ps1, Txn1, Polr2l, Gm6361, St3gal4, Eif5a2, Gm42674, Slc35b4, Lsm6, Zfp968-ps, Gm10123, Ccnf, Pif1, Gm15429, Mfap4, Orc6, Pfkl, Aif1l, Gm11993, Ctla2a, Vip, GM9817, Cd164, Fbln1, Hadhb,
U90926, Gm5787, Pard6b, Skic8, Tspan3, Pbk, Irgm1, Ang5, Eif2b5, Gm9034, Rdh16, Cav2, Bpnt2, Sephs2, Ipo8, Gcsh, Ak4, Gm8824, Arl5c, Cinp, Get1, Polr1b, Dennd11, Gm8326, Tubb4b-ps2,
Fbxo30, Mmd, Ctla2b, Vcp-rs, Ostm1, Cacna1g, Sesn1, Gas2l3, Umps, Rangap1, Zdhhc7, Sdhd, Mipep, Atp6ap1, Asb4, Pafah1b1, Gm7993, Gm5732, Gm17052, Serpine2, Cyb5r4, Egln3, Kcnj15, Odc1, Prokr1

Gene set: Cellular Heat Shock Er GSE65636 2
Study: GSE65636
